MGS50 Human bicep FSHD v ctl PMID 14519683
Homo sapiens, Enrichr library SysMyo Muscle Gene Sets

Study: PMID:14519683
Set type: genes differentially expressed in disease samples or models against controls
Resource: http://sys-myo.rhcloud.com/

Up-regulated or higher (14):
- CRIP1 (cysteine rich protein 1)
- NDN (necdin, MAGE family member)
- VLDLR (very low density lipoprotein receptor)
- WEE1 (WEE1 G2 checkpoint kinase)
- COMP (cartilage oligomeric matrix protein)
- CKB (creatine kinase B)
- COL3A1 (collagen type III alpha 1 chain)
- AL928654.7
- DLK1 (delta like non-canonical Notch ligand 1)
- TFRC (transferrin receptor)
- FBN1 (fibrillin 1)
- CCND1 (cyclin D1)
- CSRP3 (cysteine and glycine rich protein 3)
- ASPA (aspartoacylase)
